Gene list: SA-1919667
Species: Homo sapiens
Database: Harmonizome dataset LINCS L1000 CMAP Chemical Perturbation Consensus Signatures
Set type: small molecule perturbation
Association: gene-small molecule associations by differential expression of gene following small molecule perturbation
Measurement: gene expression by L1000 assay

Increased expression (1):
- EPHB2 (EPH receptor B2)

Decreased expression (1):
- EPN2 (epsin 2)
